# Phosphatase Regulator Nipp1 Epidermal GSE116844 1

Organism: Mus musculus
Source: Enrichr library RNAseq Automatic GEO Signatures Mouse
Set type: genes differentially expressed between conditions of a GEO RNA-seq study

Up-regulated or higher (250):
0610009L18Rik, 1110065P20Rik, 1600014C10Rik, 2310009B15Rik, 9930012K11Rik, Actr1a, Adamts5, Adgrg3, Adtrp, Agap2, Agbl3, Ahr, Alas1, Ankmy1, Ankra2, Antkmt, Anxa3, Aoc2, Ap1s1, Ap2a2, Hap1, Apoc1, Apol8, Aqp9, Arl3,
Ascl3, Atp6v0a4, Atp6v0b, Atp6v1b2, Axdnd1, Axl, Azin2, B2m, B330016D10Rik, Bace2, Baz2a, BC029722, BC064078, Bcl2a1b, Bkgd, Blk, Bnip3, Btd, C1qtnf1, C1rl, Ca13, Cacnb3, Carhsp1, Ccl1, Ccl2,
Ccnd3, Cd3e, Cfap107, Cgrrf1, Chga, Chi3l1, Chit1, Ckmt1, Clec7a, Cops7b, Coq3, Cpne2, Csta1, Cxcl16, Cyb5r3, Cyp17a1, Cyp3a13, Cyp7b1, Cyren, Dcbld2, Defb5, Defb6, Dele1, Dennd2b, Dlgap1,
Dnaja4, Dolk, Dsg1c, Dus3l, Ecscr, Eda2r, Edem2, Emb, Endod1, Nbl1, Epb41l2, Ercc5, Ets1, Fahd2a, Fam162a, Fbln1, Fetub, Fgfbp3, Fst, G6B, Gas2l1, Gja4, Gm42715, Gm9958, Gpr15lg,
Gpr35, Gps2, Gskip, Gstm6, Gsto1, Guca2b, H2-Aa, H2-T22, H2ac19, Hacd3, Hcfc1r1, Hdac1-ps, Hmgcl, Hmox1, Icam5, Ide, Ifitm10, Igtp, Il18r1, Il2rg, Il36a, Il36rn, Il7r, Inha, Rbp2,
Klhdc8b, Krt1, Krt10, Krt16, Krt17, Krt6b, Lax1, Lce1e, Lce3a, Lce3c, Lce3e, Lce3f, Ldhb, Lgals9, Lman2, Lrrc28, Ltb, Ly6a, Ly6c1, Ly6e, Map7d1, Mast3, Mcf2l, Mecr, Mgst1,
Mmp9, Mr1, Ncbp2, Ndufs8, Ngdn, Nlrc5, Nsun5, Nudt7, Oat, Otulinl, Parp10, Parp14, Pbx3, Pctp, Pcx, Pdzk1ip1, Pef1, Pex6, Pgk1, Pglyrp2, Phkg2, Pkd2l1, Plgrkt, Plppr2, Pparg,
Ppihl, Prickle2, Pros1, Psmb8, Psme2, Pstpip1, Ptges, Ptgs1, Rab38, Rbp1, Rgl2, Rgs18, Rhbdd3, Rhbdl3, Rhoc, Rras, Sash3, Scart2, Scd3, Sdcbp2, Sec14l2, Serpinb1a, Sh3bp1, Sin3b, Slc16a1,
Slc16a3, Gda, Slc25a22, Slc25a35, Slc35a2, Slc67a2, Slc6a14, Slit1, Snrnp25, Sprr2d, Stab1, Stom, Synpo, Tap1, Tap2, Tas1r2, Tcirg1, Tdrd5, Tekt2, Tgm5, Tmem151a, Tmem176a, Tmem183a, Tmem19, Tmem35b,
Tmem80, Tmem86b, Tmem97, Tnf, Tnfaip2, Tnfrsf23, Tpm2, Trappc6a, Trmt1, Ttc39b, Txndc12, Uba7, Ube2f, Ugt1a6a, Unc50, Usp35, Usp45, Vim, Washc4, Ybey, Zap70, Zbtb48, Zfc3h1, Zfr2, Zmynd15

Down-regulated or lower (250):
Skint10 Tspan6 Foxn1 Cldn8 Bambi Skint3 Gm2431 Adap1 Cystm1 Xpot Pigt Csdc2 Spns1 Trim2 Rnf34 Spock2 Cd99l2 Lrrc15 Gnptab Itpripl2 Stk33 Kazald1 Nsmaf Aldh3b3 Slitrk6
Mrc2 Tecr Krtap5-20 Krtap1-5 Pacsin1 Trim37 Metap2 Grik4 Krtap20-21 Ctps1 Cep250 Dcp1b Snhg11 Adamts14 Gpm6a Eif2b5 AI314180 Mdm4 Ebf4 Lmnb1 Dysf Ttc3 Tut7 Eml1 Prr9
Pgm1 Med14 Pik3c2b Ifitm6 Gatm Rasgrf2 Plppr3 Eml3 Slc20a2 Relch Napa Ldlrad3 Apba2 Krtap5-2 Rtl6 Arrb1 Pgcka1 Reep1 Krtap4-22 Abcf1 Gas1 Krtap8-1 Tchhl1 Rprd1a Slc22a15
Myef2 Fabp4 Mroh1 Mex3a Krtap20-24 Tcf7 Scgb1a1 Snx14 Zfp618 Tln2 Krtap31-3 Rhou Prr5l Gusb Skint4 Arglu1 Whrn Zscan26 Bend5 Dnmt1 RP23-346N11.5 Selenbp1 Mlf1 Slc43a1 Alg3
Gadl1 Pitpnc1 Gdpd5 Styx-ps Gja1 Gm10288 Krtap4-24 Arid3a Pla2g4c Tspan7 RP23-56A14.9 Krtap5-5 Mycl Tbc1d16 Glb1l2 Pabpc4 Hspa12a Skint9 Serpinb7 Vars1 Flot1 Fgfr2 Fam124b Ankrd23 Pkdrej
Krtap4-1 Ddx1 Susd4 Ifi205 Foxq1 Atg4b Krtap4-13 Chac1 Abca2 Slc10a4 Hoxc13 Focad Pxylp1 Fus Lrrc45 Entpd3 Nsg1 Nup210 Xkr6 Nkd1 Cds1 Hpgd Ppp2r5a Gemin5 Krt15
Capn12 Methig1 Sp6 Tsc22d1 Mical1 Tbc1d30 Clk3 Psors1c2 Parp1 Slc45a4 TMEM28 Olah Cyp2b19 Tmem266 Isoc2a Krtap20-23 Lrpprc Ipo4 Tesc Aadacl4 Ints11 Mtcl1 Memo1 Hhip Ccdc80
Rrp1b Tars3 Spire1 Lpar6 Btbd3 Skint6 Dmpk Grm4 Syt7 RP23-56A14.11 Ttyh3 Dpy19l3 Sema7a Nabp1 Large1 Bmp1 Sox6 Dnajc6 Krtap19-3 Tia1 Eda Tmem150a Odc1 Ahnak2 Selenbp2
Rnf149 Ogn Maf Krtap20-2 Gadd45g RP23-346N11.6 Ptcd3 Svip Skint11 Syt17 Krtap28-13 Crlf3 Raver2 Aadacl4fm5 Mgat5b Irak1 mt-Nd2 Cpxm2 Lyrm9 Ikzf4 Cpxm1 Rbm5 Krtap4-2 Itgb4 Krtap9-22
Gm10013 Pm20d1 F3 Gpc3 P2ry2 Dusp14 Krtap4-23 Cerk Krtap4-6 Dapk1 Gm14308 Gas2l3 Mindy1 Neo1 Eif2b3 Efemp1 Osbpl10 Slc6a4 Panx1 Rhobtb3 Txnrd1 Zfp97 Lap3 Fam20a Dlx4

Study: GSE116844
